PDE3A
Homo sapiens, Harmonizome dataset LINCS L1000 CMAP CRISPR Knockout Consensus Signatures

phosphodiesterase 3A, cGMP-inhibited. This gene encodes a member of the cGMP-inhibited cyclic nucleotide phosphodiesterase (cGI-PDE) family. cGI-PDE enzymes hydrolyze both cAMP and cGMP, and play critical roles in many cellular processes by regulating the amplitude and duration of intracellular cyclic nucleotide signals. The encoded protein mediates platelet aggregation and also plays important roles in cardiovascular function by regulating vascular smooth muscle contraction and relaxation. Inhibitors of the encoded protein may be effective in treating congestive heart failure. Alternatively spliced transcript variants encoding multiple isoforms have been observed for this gene. [provided by RefSeq, Sep 2011] (NCBI Entrez Gene Database, 5139)

Link: https://ncbi.nlm.nih.gov/gene/5139
Set type: gene perturbation
Association: gene-gene associations by differential expression of gene A following perturbation of gene B
Measurement: gene expression by L1000 assay

Increased expression (249):
HSPB1, CLEC2B, CILP, CHAC1, FZD6, SCGB2A1, CEMIP, THBS2, PCP4, TXNDC9, EVI2A, HOXD1, WFDC2, CYP4B1, CAV1, MPZL2, COMMD8, RARRES2, HDAC9, SFRP4, THY1, CEP15, SERPINF1, IPO13, RRAGA,
SNX7, NVL, GCH1, CPM, SCGB1D2, GNAO1, HEBP2, MMP2, ESR1, KRT23, PELI1, CHIC2, TBC1D9, VTCN1, SC5D, LY96, TMEM14B, MME, MS4A6A, HOXB2, COL3A1, SLC43A3, CFH, CNIH4, COL6A2,
CLEC11A, SCNN1A, GTPBP8, KLK8, MUC16, EIF5A, ADIRF, DCN, LPAR6, CITED2, NOX4, HMGCS1, TMPRSS4, RAPGEF5, AEBP1, FGFR1, COL1A2, RABGGTB, ARHGAP29, SPON2, CEL, GUSBP3, CAV2, ESRP1, LAMP5,
CST6, IARS2, ANXA1, CYB5A, PDGFRL, SLC38A1, SPRY1, MAD2L1, IFI16, HLA-DQA1, SRD5A1, DUSP1, MNAT1, MRPL13, PSMA3, ABCD3, DEGS1, TMEM70, CFI, ARNT2, RPS4Y1, MOXD1, LSM5, AURKB, DPYD,
ITGA4, NMU, HS2ST1, EPHA3, PELO, DLD, PLEKHM1, TAX1BP3, E2F8, NREP, OSMR, COMP, CCN5, HSPA6, ENY2, FILIP1L, ASPN, TMEM230, DUSP11, PIGP, MMD, ADGRG2, BPHL, DEFB1, AP1S2,
PLS3, KRCC1, STEAP1, FCGR2B, KHDRBS3, GUCY1A1, HLA-DPA1, C1D, CASP4, SPTSSA, CD9, HTR3A, APOC1, CP, DCPH1, PSPH, CCNC, CD40, MMP11, TMEM45A, NDC80, RDH14, CXCL9, FCGR2A, IFT57,
ST6GALNAC5, ARMCX1, HTR2B, EPHX1, GINS1, FASTKD3, RBM3, LAMA4, IL1R1, ASS1, HSPE1, TMEM165, DHFR, MMADHC, EXT1, CMAHP, SLC34A2, CXCL11, GTF2A2, SLC38A2, PLA2G4A, RNASE6, BHMT2, IRAG2, RMDN1,
SLC27A6, CD93, ZDHHC4, CHMP5, CACYBP, DSE, ARID4A, CD46, LSM8, ECM1, BCAS2, HLA-DQB2, PBX3, FGL2, EBAG9, SST, GULP1, FGF13, CPE, RLIG1, KIF1A, KRT15, TES, CXCL10, RECK,
PCCB, ZNF721, ALOX5, PXDN, DDT, CALML5, DACT1, PLCXD1, SDHD, ADD3, CCL20, ERBB3, RPA3, PRKAR2B, SLCO3A1, COXFA4L2, MS4A4A, C7, NID2, ETFA, SRP9, NPM3, GNPTAB, EAPP, RNF139,
SHMT1, CCNG2, DPY19L4, S100A2, ACADM, COL15A1, CSTA, LYN, MOB4, MYO1C, HCRTR1, EAF2, SPC25, TARS1, TMEM126B, GREM1, CCN2, ORC4, DAAM1, TPRKB, ADGRL2, ATP6V1B1, NUDT15, STS

Decreased expression (250):
SOX9 ADO GNAS CXCL13 AGR2 TCN1 TIMM22 TFF1 TENT5A SLC26A3 SIRT3 FKBP11 GRIA2 FGFR3 MAP4K4 PI3 CARMIL1 CNOT4 IL17RB GOLM1 CDH17 LRP4 CH25H KCNJ16 CEACAM5
MYBPC1 GRN MUC5B CEACAM6 FUCA1 EGR2 JMJD6 CPS1 NTRK2 S100A10 TLE4 MT1X GM2A PTCH1 CCND1 AKAP8 LTF CA2 SERPINI1 MAF PRKCA TBL1X NOP2 USH1C HOMER1
AQP4 MT1HL1 TM4SF1 MT1H MSX1 PROM1 PNMA2 LGALS4 MARCKSL1 DNMBP PCOLCE2 KLF4 AKR1C3 ZFP36L2 DTNA TNIK ALDH1A1 MKRN1 RUVBL2 ABCG2 SPTLC2 TPP1 NOP53 GPM6A MUC5AC
TSPAN8 GSDME HMGCS2 RNF128 SIDT2 PLCB3 SETBP1 NPR3 ERBB2 AGT DDX17 AKAP12 HEY1 SYNM DMD TAPBP MT2A DIPK1A JADE2 BMP2 SMAD3 HACD1 TCAF1 TFF3 SMURF1
FN1 RUNX3 BASP1 ZG16 MVP PIP5K1B LAMP1 AKAP7 IRS2 SRC NCAN TGM2 GDF15 DAXX SERPINA3 CXCL2 ELF5 SEC16A POSTN BAMBI PLA2G5 TACC2 PIK3R1 GPR171 SFTPA2
SELL BMERB1 LRRN3 CHST7 SPINK4 CYTL1 TPM2 PMPCA VEGFD AMDHD2 FOXJ2 CREB3L1 S100P MXI1 CCR7 LCP1 CLCN3 FAM222B SAT1 BATF AREG IL6ST SORBS3 CCND2 SERPINA1
CASK PLCB4 LGALS3 LRBA IKBKE ST8SIA1 MT1E HEPH KCTD7 ATP9A CLCA1 CHPT1 PITX3 PIM2 MUC13 MED22 FOSL1 MAGEB2 PLCG1 MAOB ZYX TXLNA PRKCZ RALGDS LPP
ZNF711 AKR1B10 MEPCE CACNA1D MT1F DHRS11 OLFM4 COQ8A HDLBP RETREG2 TARP GALNT11 HK2 SPRR3 MXRA7 GRIA1 MACF1 PER1 SNCA CHKB NR3C2 BRPF1 CHKA DMBT1 IL1RN
TRRAP CXCL5 CA12 COL4A5 AP2B1 NES ATG9A COPS7A RSAD1 CDC42EP4 MARCHF8 CRELD2 APOD PEG10 SEC14L1 SH3BP4 ODAM SLC22A5 ACE2 FAM30A TGFBI ATP8A1 KDM3A PNMA1 GSTM3
NDRG4 FAXDC2 MMP9 FMO2 GRWD1 LAMC2 MMP12 SLC27A2 MAN1C1 SF3B2 ASXL2 COL4A6 PBX1 ATP6V1D ADGRE5 SLC7A1 THOC2 ABCC3 PHKA1 C1orf21 YLPM1 KDM5A A2M NECAP1 SLC4A4
